# PRMT6

Organism: Homo sapiens
Source: Harmonizome dataset LINCS L1000 CMAP CRISPR Knockout Consensus Signatures
Set type: gene perturbation
Association: gene-gene associations by differential expression of gene A following perturbation of gene B
Measurement: gene expression by L1000 assay

protein arginine methyltransferase 6. The protein encoded by this gene belongs to the arginine N-methyltransferase family, which catalyze the sequential transfer of methyl group from S-adenosyl-L-methionine to the side chain nitrogens of arginine residues within proteins, to form methylated arginine derivatives and S-adenosyl-L-homocysteine. This protein can catalyze both, the formation of omega-N monomethylarginine and asymmetrical dimethylarginine, with a strong preference for the latter. It specifically mediates the asymmetric dimethylation of Arg2 of histone H3, and the methylated form represents a specific tag for epigenetic transcriptional repression. This protein also forms a complex with, and methylates DNA polymerase beta, resulting in stimulation of polymerase activity by enhancing DNA binding and processivity. [provided by RefSeq, Sep 2011] (NCBI Entrez Gene Database, 55170)

Increased expression (248):
MAP7, SSBP2, NEAT1, PLAAT3, DYNLL1, AMIGO2, GOLGA8A, PMP22, TUBB6, NID2, DSP, PDGFRA, SLC38A1, PAN2, PERP, HSPA1A, NOTCH2NLA, ARHGAP29, DCN, XIC, SFRP4, TXLNA, GNAS, OSR2, SCGB2A2,
GAS1, SNAI2, GUSBP3, NOTCH1, SCGB1D2, SPINK2, PEG10, AGR2, CEL, IER5, PLXNC1, BASP1, MBL2, MYO6, PDGFRL, SLC20A1, MFAP5, POSTN, ZNF83, APOD, FN1, DOCK9, TSPAN4, GOLGA8H, MYB,
GNG11, ENPP1, TIMP3, TM4SF1, COL10A1, STK26, CTSK, GREM1, EFHD1, ASPN, KRT7, LAMB1, RHOBTB3, AHR, PROM1, CILP, SPON2, DDX3X, IRS1, PDZRN3, COL16A1, SCGB2A1, ADGRF5, AGAP1, KIAA0930,
CTSA, AMDHD2, ADCY9, HSD17B2, CCNG2, CCNA2, LONP2, REV3L, COL3A1, TENT5A, MTCL1, TNS3, PLK2, AKR7A2, SKIC2, ZNF160, PPP1R14B, NUPR1, PRSS3, CDC25B, EML3, WSB1, AEBP1, CDC20, THBS2,
LUM, PTK2B, AHNAK, PNN, PBX3, PLXND1, SIDT2, GNA11, NBPF10, PCDH9, ZMIZ1, WASL, NOAZFP, KRT23, ECM1, HEBP2, ADAMTS1, STK10, STK25, CCNL2, MICAL1, NSUN5P1, MEIS1, PDGFD, MAGEA3,
KANK1, MXRA5, DPYSL2, GULP1, TPSAB1, GADD45A, JMJD1C, CHAC1, PDE4DIP, CLCN7, COL6A3, CD36, MAB21L1, SEPTIN11, SGCE, COMP, ZNF721, TPP2, TOX3, MYLIP, TRIO, RGS16, USP48, OLFML2A, CHKA,
EVA1B, TASOR2, RSRP1, MYC, MACROH2A1, EFNB2, SH3BP4, TYMS, TUBA1A, BTF3P11, LAMB2, DKFZP586I1420, AREG, ATP8B1, WDR19, KMT5B, SPINK1, KRT19, NOTCH2, SPATA20, EPB41L3, PNISR, PLPP2, ZDHHC11, BCAT2,
RRAGA, NUP210, AKAP9, DCLK1, SLCO4A1, CBX1, PLEKHM1, PRKCZ, NPEPL1, KLC1, DDAH1, MMP1, SNRNP70, UBR4, SQLE, LDOC1, SUGP2, PPL, S100PBP, METTL3, FBXW12, PCOLCE, OGT, ATP1B1, QSOX1,
DDX17, FOXD1, TSPAN12, MIR22HG, ZNF512B, ERMP1, SLC75A1, LRRC15, OSBPL1A, OXTR, MITF, IGFBP6, DIP2A, LUC7L, CACNA1D, SRPX, PLCB4, PXDN, NNMT, CMAHP, LMNA, MAF, MLPH, CLDN4, TNFRSF10B,
PRRC2C, SCPEP1, BTBD3, KRT8, SWAP70, LYN, COL9A3, NPIPB3, PHACTR2, FNDC3B, STAP2, TNK2, RRAGD, KIF5B, SYCP2, SGK1, FARP1, DMXL2, STS, USP22, RBBP6, PDE10A, TBC1D12

Decreased expression (249):
HBB, EIF1AY, LTF, TNFSF10, AQP3, RPS4Y1, FABP7, RNF167, CSGALNACT1, PDE4B, LTB, PAK1, KLRB1, SORD, IFITM1, SLC4A1, PDZK1IP1, ACP3, PTPRZ1, WFDC2, CASP10, CD74, GPR65, LCN2, CSRP3,
MMP12, CCK, CD40, NELL2, NQO2, NUDT4, CD2, SELENBP1, CD48, ALOX5AP, IFI16, LPAR6, IL2RG, NFATC3, STAT3, MAL, OLFM1, PRKCQ, SELL, BIRC3, DHRS3, P3H2, S100A12, KDM5D, CDH3,
EIF5A, CDK14, BANK1, PSAT1, LY6D, GIMAP4, CCL4, STK17A, ATG5, NIBAN1, C7, GCA, AOC1, PEA15, SPOCK2, SLC6A8, PRDX2, GYPC, GPM6B, CASP1, KRT13, EAPP, SIRT3, RCBTB2, IL27RA,
ANXA3, ADPRM, FGFR3, CCNB2, CYRIA, CLEC4A, OLFM4, MDFIC, PRF1, EPHB2, DIRAS3, ASH2L, FCER1A, CTSS, AK4, PARM1, SERPINB9, IL32, FCN1, BPGM, CFI, MSMB, STEAP1, RETREG1, PADI2,
ITK, PI3, CD1C, SLC22A4, MYO1C, OTULINL, GPR171, GSTO1, MT1E, NMT2, CXCL1, LRP4, CEACAM8, LAMP3, XCL1, DAZAP2, LBH, RHOB, AHSP, NKG7, ARG2, ITGA6, RLN1, TACSTD2, COPS7A,
CCL20, SPINK5, NMB, CAMK2N1, BCL2A1, ENO2, PID1, ITM2C, NTS, LSM1, MMP10, CHRDL1, ARG1, MAT2B, NEFH, CES1, CST7, LST1, OGFOD1, SPC25, MYBPC1, PLGRKT, MMP8, CYTIP, CXCL8,
CLEC5A, SCNN1A, CD3E, NPTX2, RAD51AP1, NTRK2, HLA-DOB, ORM1, ALDH5A1, PLP1, IL7R, CETN2, KLHL7, TSPAN7, CPOX, PTGES, S100P, ALAS2, SRGN, FZD5, TOR3A, IL18RAP, BCL11B, TSPAN8, CD8A,
DHRS9, FRZB, PDE2A, DCUN1D1, ANKS1B, NUDT21, SLC16A1, CAV1, YIPF5, RARRES2, ARMCX2, CA2, TRAT1, STOM, ACP6, CSTA, PLP2, RNASET2, DEFA4, IL1R2, GZMA, ST6GAL1, MDK, CD86, AIM2,
C1orf54, LITAF, GPD1L, MT1F, PHB2, MNDA, FCGR3B, CD3D, TSPAN6, ITGAE, TCEAL2, ME2, PLPBP, TEAD4, EPB42, CLCA4, PSAP, SALL1, EVI2A, DNTT, ASAP1, ADRA2A, TARP, RPA2, SDHAF3,
ETFB, CDC6, CLDN10, TRIB2, PRKAG1, RNF187, CYBB, STAT4, CAPNS1, SELENOW, CNN2, H2AC6, BIRC5, TRH, CX3CL1, PPP2R3C, SUB1, PLAUR, APOBEC3G, COQ2, RBM34, LGALS13, ARRB2, GNLY

Link: https://ncbi.nlm.nih.gov/gene/55170
